# PD98059

Organism: Rattus norvegicus
Source: PTMsigDB
Category: sites that change under a treatment, curated by PhosphoSitePlus

Proteins with sites that go down (3):
- Mapk1 (mitogen activated protein kinase 1): T183 down; Y185 down; PMID 12595539, 9753325, 23946386
- Mapk3 (mitogen activated protein kinase 3): T203 down; Y205 down; PMID 12595539, 15388649, 9753325, 23946386
- Th (tyrosine hydroxylase): S31 down; PMID 11677263, 15471880
